# Igf1r druginhibition mouse GSE14024 sample 2041

Organism: Mus musculus
Source: Enrichr library Gene Perturbations from GEO
Set type: genes differentially expressed after knockdown, knockout, mutation or overexpression of the named gene
Resource: http://www.ncbi.nlm.nih.gov/geo/

Up-regulated or higher (172):
A630026N12Rik, Ogt, Hoxa2, Maf, Ccl8, Por, LOC552908, Lrrn4cl, Wdr81, Atraid, Natd1, Ampd3, Zfp949, Pltp, C3, 1200016E24RIK, Rasl11b, Tgfb3, Pappa, Cpt1a, Gpr153, Aox1, Hoatz, Akr1b1, Pnpla7,
AW987390, Apol9b, Gbp2, Cxcl5, Map1lc3a, Gm38457, 2700079J08Rik, Mfap5, Angptl4, Vdr, Lamp2, Itgb8, Pcmtd2, Gm11702, Bckdha, Mtfr1l, Macrod1, Crebrf, Porcn, Ech1, Naga, Tmem71, Ctla2a, Nrep, Lxn,
Slc40a1, Ahnak2, Hexd, Lrrc75b, Clca1, Clip3, Tcp11l2, Mxra8, C1s1, Fbxo32, Cyp2d22, Ear12, Nbl1, Aldh1a7, Emb, Mmp11, Bcl2l11, Tprg1l, Abhd4, C1ra, Il18, Tmem50a, Dlgap2, Depp1, Cldn34c1,
Mttp, Msln, Lrrc36, Aspa, Ypel3, Wdr45, Dhrs3, Cdc42ep1, Ephx1, Sertad4, Ogn, H2bc4, Amy1, Ccpg1, Cnn2, Dnaaf4, Phyh, Serpina3m, Mamdc2, Dtx4, Pdk4, Klk1b27, Rin2, Itln1, GM20245,
Mvp, Dipk1a, Tmem53, Ear3, Tpp1, Plekhg4, Gbp6, Eppk1, Aldh1a1, Tmem86a, 9230104K21Rik, Lgmn, Pink1, Mgp, Myl9, Actr3b, Negr1, Gbp3, Phf20l1, Dpep1, Rnase4, Mgst1, Fam234a, Fcgrt, Nrbp2,
Aspg, Col27a1, Plekhf1, Slc25a45, Idh1, AI594671, N4bp2l1, Cdsn, Serpina3n, Gstm1, Casp4, Sqstm1, Speer4a2, C1rb, Pik3ip1, Hspa1b, Tagln, Sytl2, Selenop, Maoa, Casp12, Trim63, H3c14, Neat1, Itgbl1,
Pbxip1, Vegfd, Gbp10, Lamb2, A930018M24Rik, H2bc18, Slc30a1, Htra3, Ly6c1, Ogfod3, Trp53inp2, Tns2, Dnm3os, Pcolce, Xdh, Irs1, Phyhd1, D15Ertd509e, Hlf, Zcchc24, Cstad, Hdac11

Down-regulated or lower (428):
Flrt3 Lsm2 Racgap1 Cyb5r1 Chac1 Cenpi Slc2a10 Smc4 D17Ertd165e Dusp5 Cenpm Macir Gins2 Cenpw Lrrc8b Id4 4930579G24Rik Rad51ap1 Rad18 Sack1d Shcbp1 Plk4 Snrpa1 Kif23 Cdc14b
Shmt2 Kif18a Mki67 Brca2 Nop58 Snhg26 Ube2t Steap1 Dpt Mtbp Fosl1 Stard4 Ccne1 A130040M12Rik Etv5 Ckap2 Erg28 Iqgap3 Ska3 Rad1 Ccnb2 5430435K18Rik Slc18a2 Zfp946 C230007H23Rik
G2e3 Mastl Mis18a Lcn2 Kpna2 Lrrc59 Havcr2 Dkc1 Cytip Tk1 Slc7a11 Tacc3 Dusp6 Rnf125 Diaph3 Cdk1 Mis18bp1 Lsm5 Bub1 Knstrn Nhp2 Hat1 Ncapd3 Ube2c Ngef
Rgs16 Ranbp1 Plaur Acat2 Fap Pclaf Gmnn Upp1 Hmgcs1 Mms22l Eri1 Nop56 Kif2c Dhcr7 Dtl Parpbp Tmem97 Siah2 Kif22 Tnfrsf12a Spc25 Cdc25c Hsd17b7 Orc2 Ndc80
Ubash3b Ptgs2 Uhrf1 Haus3 Mvd Depdc7 Pwwp3b Lss Wdhd1 Eme1 Aurka Usp1 Ermp1 Cenpq Kntc1 Mlf1 Aspm Mad2l1 Sgcd Fabp5 Zfp367 Rnd3 Smim3 Cenpp Amd1
Ifi204 Timeless Hbegf Bpifc Troap Gpr149 Ncapg2 Kcnk2 Slc7a5 Prkg2 Sec16b Zgrf1 Cdca8 Spag5 Ppa1 Hmga1b Il1rl1 C80889 Lin54 Pole2 Snrpf Depdc1a LOC100504837 Rrm2 Prc1
Pcna Rdh11 Cenpn Ccnd1 Cd44 Hmgcr Crabp1 Lipg Sparcl1 Slc25a33 Depdc1b Gm6682 Oip5 Cdc6 D1Ertd564e Klf5 Tmem74 Dscc1 Gemin6 Cenpl Trip13 2700099C18Rik Bora Dusp4 Cdc25b
Haspin Lig1 Trim30a Dnajc15 Pla2g4a Hells Aqp1 Rbmx2 Vmn1r43 Fam111a Mbtps2 Ect2 Arl4c Mcm2 Cks1b Phlda1 Cd200 Junos LOC100505168 Ccdc25 Il33 Gen1 Mmp9 Ttf2 Chek2
Nudt21 Ckap2l Hmmr Fxyd5 Areg Klk8 Ccna2 Nuf2 Crisp1 Suv39h2 Slc39a10 Espl1 Ereg Casp8 Nup85 Lockd Tex30 Cdc20 Mcm8 Ncaph Tpgs2 Acsl5 Tars1 Hsd11b1 Fez1
Kif18b Gm7334 D17H6S56E-5 Alcam Mrps22 BC030867 Lbr Mex3b Etv1 Fbxo5 Nppb Cit Zwilch C80425 Cdca5 Blm Rnf183 Arhgap11a Gins1 Birc5 Hpf1 Dctd Mcm7 9430037O13Rik Tpx2
Nav3 Stil Kif4 Selenoh Ms4a4d Ifi202b Zfp40 Gsto2 Asns Dnajc9 Incenp Dnmt1 Ccnb1 Ercc6l Cth Ltv1 Rfc4 Anln Mcm5 Csgalnact1 Smc2 BC055324 Hmgn2-ps1 Nup107 Ndc1
Spred3 Topbp1 Kif11 Chek1 Rad54l Ddx39a Pola1 Pals2 Cenpf Odc1 Cdca7 Sc5d Gpt2 Eef1e1 Sass6 AI607873 Ccnf Rps6ka6 Hmgb2 Fam171b Cdca4 Kif20b Sgo2a Arhgap18 Fignl1
E2f8 Homer1 Rbl1 Zfand4 Hirip3 Stmn1 Prim2 Rad51 Mcm3 2810408I11Rik Alyref2 Sinhcaf Spc24 Cd300lb BC023969 A330075M08Rik H2ac23 Adam8 Cks2 Tafa5 Ttk Knl1 Plk1 Cip2a Nup35
Snrpd1 Pdss1 Ramp3 Lrr1 Orc6 Prr11 Csn3 U2af1 Stbd1 Nup37 Tcf19 Gch1 4930503L19Rik Prps1 Cenpe Anp32e Rasa1 A130009I22Rik Mcm4 Nek2 Nusap1 Gask1b Noct Dner Mcm6
Kif20a Has2 Gas2l3 Lyar Zfp101 Fen1 Ckap4 AI506816 Tm7sf2 E2f7 Pycr1 Ddias Sgo1 Pold1 Prkcb Cdca2 Cenpt Mthfd2 Dhcr24 Psph Elovl6 Gnb4 Cep55 Ier3 Usp17la
Cgas Itga6 Atp10a Rbpj Tipin Npr3 Skp2 Idi1 Cdkn3 Rpa3 Cyp51 Aurkb Ca6 Ccne2 Pole Ncapg Il6 Trim59 Flrt2 Lrp8 Spdl1 Psat1 Gale Dubr Ahcy
Insig1 Hmgn5 Asf1b Melk Pttg1 Cyp2f2 Bub1b Hmgb3 Pbk Mtm1 Hectd2 Prim1 Haus6 Dis3 Cenpa Dck Dhfr Nup43 Paqr3 Sema3a Jpt2 Cenpk Msmo1 Rfc5 Lmnb1
Top2a Ncapd2 Phf10

Study: GSE14024
